# TRIM28

Organism: Homo sapiens
Source: Harmonizome dataset LINCS L1000 CMAP CRISPR Knockout Consensus Signatures
Set type: gene perturbation
Association: gene-gene associations by differential expression of gene A following perturbation of gene B
Measurement: gene expression by L1000 assay

tripartite motif containing 28. The protein encoded by this gene mediates transcriptional control by interaction with the Kruppel-associated box repression domain found in many transcription factors. The protein localizes to the nucleus and is thought to associate with specific chromatin regions. The protein is a member of the tripartite motif family. This tripartite motif includes three zinc-binding domains, a RING, a B-box type 1 and a B-box type 2, and a coiled-coil region. [provided by RefSeq, Jul 2008] (NCBI Entrez Gene Database, 10155)

Increased expression (248):
F13A1, TM4SF1, ARNT2, PMP22, MAF, ZNF395, RNASE1, MMD, CPA3, DNAJA3, HSPA1A, CD40, CPB1, TBX3, PCSK6, AGR2, GNG11, ACP5, TPSAB1, SAP30, RIN2, CRIP1, CFD, DAAM2, MITF,
CCL13, FGFR2, SCARB2, BID, DUSP3, CFB, SOCS1, AQP9, ABHD3, KRT18, CTSA, PPARG, MBNL2, MAGEA3, COL6A1, CEACAM6, CSRP1, S100A10, ESYT1, IL1R2, IFI6, PLK2, TTR, UTP14A, IFIT1,
ARID4B, GREM1, CDC42, FGF13, COL4A5, TMT1A, DAXX, MCOLN1, MKNK1, CPM, STAB1, ZG16, IL10RA, PSMF1, SLC25A13, PON2, KCNK1, PLA2G7, FUCA1, CCL18, CHN1, FOXF1, HSPH1, GPNMB, UPP1,
ARF3, CD209, PPT1, SAMSN1, MTUS1, FRZB, COL5A2, SLC27A3, GUCY1A1, MAFB, TPD52, MMP1, ATP6V0D1, PRAME, ITPR3, GPRC5A, REG1A, CCL8, PRSS3, SERPING1, MMP12, PARP12, CASP7, PDIA3, NPL,
CD63, RCAN2, FCER1G, DUOX2, PLP2, DMXL2, SNX13, LSM5, CEACAM7, IARS2, ANPEP, CDKN1A, MAPK1, LYST, RAMP1, KAT2B, DYSF, IRS2, BCHE, CLTA, FEZ2, CNIH4, TPST2, TOM1L1, A2M,
SNAP29, DHRS11, ANXA4, GBA1LP, GLUL, STC1, GABARAPL1, OAS2, RGS5, HLA-DRB1, ISG15, PFKP, PRKACB, FKBP4, WSB2, PCDH17, IFI44, CCR1, CCL17, DDR2, CRELD2, BIRC3, CTSK, FA2H, RNF19B,
ABCC3, GALNT12, ETS1, SLC16A6, ASB9, HSPB8, USP15, TOB1, OAS1, C1QA, CIAPIN1, PLAAT3, PDE2A, PCOLCE, RNF5, TFPI2, PI4KA, MYLIP, SLC2A6, RNF38, MMP2, SMARCA2, MT1M, SPON2, MYBL1,
NFATC4, CREG1, TSPAN4, IFT25, DNAJA1, TBC1D9, MT1G, PDIA4, EZR, WASL, ERBIN, PTGDS, PPP2R5A, FN1, HLA-DRA, NTAN1, BIRC2, NRGN, IL13RA2, MX1, C4BPB, CCNF, GABRE, BASP1, APOBEC3B,
RBM47, ORAI3, CSNK2B, JUP, FOXF2, MFSD1, DCT, NTRK2, REEP5, IGSF6, IL6ST, SDC2, NEU1, MOCOS, MCAM, PDK4, UBR2, C3AR1, TBCC, CD74, SNAP23, GADD45A, ATF3, TNFAIP2, NPC1,
MBOAT7, TMEM140, RAB7A, CXCL13, PXN, GOLM1, ATP6V1E1, FOLR2, ORM1, H2BC5, UFD1, ABL1, PLVAP, MGST3, MANF, KCNAB1, SMYD2, SLC7A8, IFIT2, IFI30, RASGRP3, CNOT4, HSPA8

Decreased expression (250):
GAPDH, CEMIP, APOD, OXTR, CCN2, SCNN1A, SH3YL1, ID4, CXCL12, KLK11, PRMT1, TGFBR3, GAS1, PROM1, FMO2, CASP2, EMX2, PDZD2, GSTP1, LSM7, UGCG, SPRED2, KLK8, FABP5, FMO1,
LTF, HNRNPL, KRT23, SRPX, THBS1, FBLN5, CDH6, ME1, ADD3, TAGLN, FGF9, LIG1, NEBL, ARHGEF10, MFAP5, FABP7, KLK10, DNTT, NPR3, KRT14, CLDN10, TACSTD2, MATN2, PRUNE2, CRYAB,
KLK6, ASCL1, KDELR1, ASRGL1, PODXL, DCN, LTA4H, ELP5, B3GNT2, RELN, TIMM9, HCLS1, REXO2, CALB1, NQO2, BIRC5, MYH10, NFASC, KRT6A, XPO7, CD58, RNH1, B4GALT6, F2R, CLEC11A,
SDC1, SEL1L3, SPOCK1, PTGIS, MEOX2, SSR3, RAI14, BCAT1, TSLIG3A, EPS8L2, HDDC2, CLIC5, C7, MYB, PUF60, PCCB, HOMER1, PCSK1N, MUC16, PSAT1, FZD6, TARBP1, CDC42EP3, KLK7, ELOVL4,
ELP1, UBE2S, EPYC, ALG13, COL4A3, AOC1, MEN1, IGLL1, MBOAT2, RGS17, LAMP5, SLC1A5, VLDLR, HBD, BAX, SFRP4, ALCAM, PEG3, PTGER4, RGS10, S100A7, ARHGAP32, PTPRZ1, PCP4, SNCA,
RCAN1, SLC7A11, CD164, SEMA5A, VWA8, FGFR1, MRPL23, ADAM12, HNRNPAB, XIC, AK4, PAFAH1B3, PTPRN2, U2AF1, DCUN1D4, CXCL14, RPL13, LOX, TCF4, RPL36, EDF1, STK10, UMOD, EIF2S3, CEPT1,
TIMP4, SELENOW, TIMP3, GTPBP8, FOLR1, PDZK1, SGPP1, RUNX1, SNRPD2, JAM2, AKIRIN1, LCP1, ARHGEF3, PRKD1, THBS2, IGFBP2, S100A8, INHBA, EIF5A, EEF1D, CREB3L1, SLC25A6, BMP4, ARMCX2, FUT1,
EAF2, EAPP, DZIP1, CCNG1, SELL, ZBED2, RECK, MEIS2, GFOD1, GAD1, TLCD3A, CHST2, HSPA13, SEMA4D, PINLYP, HS3ST1, DACT1, RTN2, MTMR11, SLC7A1, H2AC25, PLCB1, LMNB2, NKX2-1, ANP32E,
PRPF39, SRPX2, YIPF5, CLIC3, NPIPB3, RPIA, EEF2, AOX1, TNNC1, NBAS, PLLP, OLR1, SIRAL2, EIF3E, TMEM38B, ETV5, PMP2, BBOX1, SPRY4, ZNF551, RUVBL2, CADM1, SPON1, GSTA4, AKAP12,
FGFR4, SCD, NTS, CALCA, ANKRD6, MME, NPM1, DPEP1, ZBTB1, PFKL, PBX3, SRP54, JAG2, RPS25, NUP210, PPP1R17, ELF3, FOXD1, NID2, DYRK4, UBE2G2, EREG, RPL18, RPL13A, SLC1A1

Link: https://ncbi.nlm.nih.gov/gene/10155
